Organism: Homo sapiens
Source: Enrichr library RummaGEO DrugPerturbations 2025
Set type: genes differentially expressed after treatment with a drug or compound
Resource: https://rummageo.com/

Up-regulated or higher (739):
ABHD14B, ABR, ABTB3, ACADVL, ACSL5, ADAM8, ADAMTS13, ADAMTSL1, ADGRF4, ADI1, ADM, ADM5, AFMID, AGAP1, AGBL5, AGER, AHCY, AIFM3, AIG1, AKR7L, AKT1S1, AMH, ANAPC11, ANAPC15, ANAPC16,
ANGPTL4, ANKRD29, ANKRD65, ANOS1, ANTXR1, ANXA1, AOC2, AOC3, APEX1, APLN, APOE, APRT, ARC, AREG, ARHGAP26, ARL6IP1, ARL6IP4, ARLN, ARRDC1, ASGR1, ASIC3, ASPH, ATF3, ATF6B, ATG101,
ATP2A1, ATP4A, ATP5F1B, ATP5MC2, ATP5PD, ATP6AP1, ATP6V1G1, AURKAIP1, B2M, B3GAT3, B3GNT4, BAG6, BAMBI, BANF1, BATF3, BCAT1, BCAT2, BCDIN3D, BEX2, BEX5, BFSP1, BLOC1S1, BRK1, BSCL2, BTG2,
BTN3A2, BUD23, C11orf58, C11orf68, C12orf57, C1orf162, C1QBP, C20orf204, C9orf78, CACNA2D4, CALD1, CALM2, CAMK2N1, CASS4, CAVIN1, CAVIN3, CCDC78, CCND1, CCNL2, CD151, CD59, CD63, CD81, CD82, CD96,
CD99, CDH13, CDKN1B, CDKN2B, CEBPZOS, CEL, CERCAM, CFAP251, CFDP1, CHCHD1, CHCHD6, CHCHD7, CHMP2A, CHMP4B, CHMP5, CHST11, CHST4, CITED2, CKLF, CLDN15, CLDN7, CLEC11A, CLN5, CMSS1, CNBP,
CNKSR1, CNPY2, COL11A2, COL27A1, COL4A2, COL7A1, COLEC11, COMMD6, COPE, COPS6, COPS9, COPZ1, COQ6, CORO2B, COX4I1, COX5B, COX6A1, COX6B1, COX7A2, COX7C, COX8A, COXFA4L3, CPNE2, CPNE7, CRABP2,
CRACR2B, CREG1, CSAG3, CSRP1, CST3, CTHRC1, CTSL, CTSW, CTSZ, CYCS, CYTH2, DALRD3, DAZAP2, DCAF4L1, DCTN3, DDAH2, DDN, DDOST, DDX41, DDX49, DDX51, DHRS7, DHX58, DMAC1, DMPK,
DNAAF1, DND1, DNER, DNPEP, DNPH1, DOCK6, DOK3, DPAGT1, DPCD, DPH6, DPM3, DPY30, DRC5, DUSP6, DYNLT1, EBNA1BP2, ECH1, ECSCR, EEF1A1, EEF1B2, EEF1G, EID1, EIF1, EIF2B4, EIF3K,
EIF4A1, EIF4E2, EIF5AL1, EIF6, ELOA, EMC10, EMC4, EMC7, EMC9, EMP1, ENC1, ENDOV, ENO3, ENY2, EPS8L2, ERFE, ERGIC3, ERP29, ERRFI1, ETS2, ETV3, EVI5L, FAM229A, FAM3C, FAM90A1,
FASTK, FAU, FBL, FBLL1, FBXO32, FGFR1, FGGY, FKBP1A, FKBP2, FKBP7, FKBP8, FLOT1, FMC1-LUC7L2, FMNL2, FOS, FOSB, FSCN3, FSTL1, FUS, FXYD5, GABARAP, GABARAPL2, GADD45A, GADD45B, GALE,
GALNT18, GAS6, GATD3, GET3, GFPT2, GFUS, GGCX, GLI4, GLMN, GLT8D2, GMNN, GNAS, GNMT, GOLGA8A, GOLT1A, GPBAR1, GPD1, GRINA, GRK6, GSDMB, GSTM3, GSTZ1, GTF2H5, GTF3C6, GUCA1B,
GYPC, GZMM, H1-2, H2AC6, H2AJ, H2AZ1, H2BC12, H2BC5, H3-3B, H3C7, H4C15, HAGHL, HAX1, HBEGF, HCFC1R1, HCN2, HEXA, HEXIM1, HIRIP3, HLA-A, HLA-B, HLA-C, HLA-E, HMGA2, HMGB2,
HNRNPA1, HNRNPH1, HOXC8, HPX, HRAS, HSBP1, HYPK, ID2, IDH3B, IDUA, IER2, IFI27, IFI6, IFT20, IGFBP3, IGFBP7, IL11RA, IL15RA, IMPDH2, IQCN, IRF3, ISG15, ITGB5, ITM2C, JUN,
KAT2A, KCNB1, KCNK2, KCNQ5, KDELR1, KLC3, KLF6, KLHL29, KLHL4, KRABD2, KRT18, LAG3, LAMTOR2, LAPTM4A, LCAT, LDHB, LDLRAD4, LEAP2, LEPROT, LGALS1, LGR5, LHPP, LIME1, LMAN2, LOC102724560,
LONP1, LOX, LPP, LRRC23, LRRC43, LRRN4, LSM7, LTB4R, LY6E, LY6G5C, LY6G6C, LYRM1, M6PR, MACROD1, MAFB, MAFF, MAGEA10, MAGEA12, MAGEA3, MAGED2, MANBAL, MANF, MAP3K7CL, MARCKS, MASP2,
MGAT4B, MIA, MICOS10, MIF4GD, MMP10, MMP11, MMP2, MMP24OS, MMP3, MORF4L1, MORF4L2, MPIG6B, MPP4, MRFAP1, MROH2A, MROH6, MRPL21, MRPL24, MRPL30, MRPL40, MRPL41, MRPL51, MRPL53, MRPS33, MT1E,
MT1X, MT2A, MTX1, MUC4, MYDGF, MYH3, MYL12A, MYL6, MYLIP, MYOZ3, MYRF, NATD1, NDRG1, NDUFA12, NDUFA13, NDUFA2, NDUFA9, NDUFAF3, NDUFB10, NDUFB2, NDUFB6, NDUFV1, NECTIN2, NEDD8, NEFL,
NEGR1, NEIL1, NFKBIZ, NGRN, NIPSNAP1, NLGN3, NME1, NME2, NME4, NNMT, NOAZFP, NOLC1, NPC2, NPTXR, NRXN3, NSMCE2, NTM, NUCKS1, NUDT14, NUDT17, NUPR1, NUTM2B, NXF1, ODAD3, OGFOD3,
OMG, OSBP2, OSBPL10, OVGP1, PABPC1, PAF1, PAQR6, PARK7, PCOLCE2, PCSK5, PDAP1, PDIA6, PEG10, PERP, PES1, PET100, PFDN2, PFDN5, PFDN6, PGAM4, PHLDA1, PHYKPL, PIERCE1, PIGU, PIH1D1,
PIMREG, PIP5KL1, PKNOX2, PLAT, PLAUR, PLGRKT, PLPP4, PLPP5, PMAIP1, PMF1-BGLAP, PNKD, PNPLA2, PODXL2, POLE4, POLR2G, PPAN-P2RY11, PPDPF, PPIB, PPIF, PPP1CA, PPP1R11, PPT1, PRDX5, PRMT1, PRNP,
PROC, PRSS27, PSMA7, PSMB4, PSMD4, PSMD7, PSME1, PSPN, PTGER3, PTGFRN, PTMS, PTPRU, PTTG1IP, PYCR1, PYGM, RAB4B, RAB6B, RABL2A, RABL2B, RAET1G, RAN, RASSF1, RBM14-RBM4, RBM4, REC8,
RFPL4A, RGS16, RHBDL1, RHOB, RNASET2, RND1, RNF167, RNF225, RNF7, RPL11, RPL14, RPL17-C18orf32, RPL22, RPL23A, RPL3, RPL30, RPL31, RPL34, RPL36AL, RPL37A, RPL5, RPLP0, RPLP1, RPN2, RPS11,
RPS12, RPS16, RPS18, RPS19, RPS26, RPS27A, RPS27L, RPS3A, RPS6KL1, RPS9, RPSA, RRAD, RSRP1, RTL5, RTN4, S100A13, S100A14, SAP18, SART1, SBSN, SCG2, SDC4, SEC61G, SELENOK, SELENOW,
SEMA4D, SERF2, SERINC3, SERPINE2, SERTAD1, SEZ6L2, SFPQ, SHISA2, SIGIRR, SIGMAR1, SLAMF9, SLC13A3, SLC16A2, SLC17A9, SLC25A21, SLC25A25, SLC25A3, SLC26A3, SLC27A5, SLC2A3, SLC35A2, SLC35A4, SLC35B2, SLC38A1, SLC3A2,
SLC46A1, SMIM11, SMIM29, SNAI1, SNAPC5, SNF8, SNRPD2, SNTB1, SNX32, SPAG7, SPARC, SPEF1, SPMIP1, SPOCK1, SPTBN2, SPTBN5, SRP14, SRPRB, SRPX, SRSF6, SSB, SSR2, ST3GAL5, STC1, STC2,
STMN3, STOML2, STX10, STXBP2, SUB1, SULT1A3, SUMF2, SUN2, SURF1, SVIL, TAGLN3, TAMALIN, TBCB, TCAP, TCEA2, TCEAL4, TCF7L1, TENM2, TENT5C, TERF2IP, TEX52, THAP2, THOC6, THY1, TIMM17B,
TIMM8B, TIMP2, TLCD2, TM4SF1, TMBIM6, TMED1, TMED9, TMEM129, TMEM179B, TMEM208, TMEM254, TMEM59, TMEM71, TMEM88, TMEM91, TNFRSF10D, TNFSF9, TNNT1, TOB1, TOMM6, TOMM7, TPI1, TPM1, TPM2, TPM4,
TPRN, TPT1, TRAPPC1, TRAPPC5, TRAPPC6A, TRIB1, TRIM54, TRMT112, TRPS1, TSPAN31, TSPAN9, TSPYL2, TSSC4, TTC24, TTLL3, TUBA1A, TUBB2A, TUBB3, TXNDC12, TXNDC17, TXNL4A, TXNRD2, UBAP1L, UBB, UBC,
UBL5, UFC1, UNC5CL, UQCRB, UQCRH, UST, VDAC2, VEGFB, VGF, VIPR1, VMO1, WBP1, WDR46, WDR74, WDR83OS, YBX1, YIPF3, YJEFN3, YPEL5, ZCCHC3, ZDHHC11, ZFP36L1, ZFTRAF1, ZGLP1, ZMYND10,
ZNF222, ZNF276, ZNF35, ZNF385A, ZNF385C, ZNF404, ZNF416, ZNF517, ZNF547, ZNF550, ZNF622, ZNF785, ZPR1, ZSWIM9

Down-regulated or lower (1430):
PPP3CA, CUL4B, SLC25A15, RNASE3, FZD6, MAN2A1, ALS2, BTBD7, MAPK14, SLC41A3, ABCB10, APPBP2, NPC1, BUB1B, ZNF398, NCAPH, PHRF1, TRIM24, KIF15, PAMR1, PPARD, NOL4L, EFTUD2, RAD21, BRCA1,
RPRD2, HEG1, ADAM9, TPCN2, TNKS2, CSTF2T, FZR1, ZNF776, ADNP, GTF3C1, NRAS, CDK13, ZZZ3, BNC1, SOS1, PHF3, SMCHD1, SLMAP, USP1, MAP3K7, NOP14, LAMC1, NSUN4, SMAD3, ITGA4,
CEP97, OSBPL11, RSRC2, HFE, BAZ1A, ARHGAP5, NOTCH2, LMAN1, SENP6, ENAH, DCP1A, ITPK1, TBC1D23, WIPF2, RRM1, SSH1, ZEB1, MTPN, DDX47, TCF19, ZCCHC14, LRRFIP2, ANKRD1, ZBTB40, RIC1,
PKIA, GCNT2, GCLC, DIP2A, LRP8, CAMSAP2, LAMB3, RBM33, CORO1C, MSH2, SIN3A, TNFRSF1A, IRAK1, TNPO1, UBAP2L, PCYT1A, ATP1B1, RLIM, CDK17, LRRC8C, UIMC1, CSPP1, SOCS6, ADNP2, DSEL,
INTS6, RAB3GAP2, TFRC, IQGAP1, LSM14A, ZNF462, CUL2, FAM199X, SRD5A1, RBM27, SH3GL1, G2E3, HSPA4L, UBE2G1, RAB33B, GBE1, WDHD1, ZC3H11A, GLUL, PRRC2B, DCAF6, CCDC12, KMT2E, KDM4A, TASOR2,
MGRN1, TIE1, MED13, ASDURF, SCGB1D1, DIDO1, MAP3K2, CBX6, NR3C1, ARTN, RBM41, FST, UBE3A, TBX18, USP22, YTHDF1, GPRIN1, STXBP3, DNAJC5, ANKFY1, ELF2, APPL1, DDX46, ID3, AHCYL1,
NRIP1, RREB1, FARP2, NAV3, TERF2, KIAA0232, GEMIN5, RCC2, JMJD1C, ARHGEF2, ASPM, PPM1A, KDM6A, NPAT, UBR2, EFEMP1, SPECC1L, MARCHF7, CTBP1, GATAD2A, CSNK1G1, IBTK, PIKFYVE, NF2, ANKRD52,
TOPBP1, HNRNPA3, BTAF1, SDAD1, CABLES2, TOR1AIP2, KDM1A, KRT81, GPATCH8, KIF5B, ZDHHC17, ZNF395, CCPG1, GJD3, SERTAD2, NSD1, HABP4, RFLNA, FBXO21, LRP12, SCAF8, WDR76, ATP6V0A1, MMS22L, SMARCA1,
ATXN2L, PLEKHG4, FBXO34, EIF4E, PRKD3, HUWE1, TIPARP, ADRB2, SPNS1, CTDSP2, PIAS1, UACA, KMT2A, ZSWIM6, HS6ST1, ATL2, MORC3, CDK12, TCF7L1, TJP2, ATE1, NCOA7, SLC25A6, IFRD1, MANEA,
PRPF8, ARHGEF18, DCBLD1, ARHGEF7, SPOPL, UBE2K, ESPL1, EPHB4, NCOA6, UGDH, PALM2AKAP2, IL6ST, ARHGAP29, TELO2, GLCE, SERBP1, CSNK1A1, STARD13, ITGA6, EHD4, PRDM2, CLSPN, CCSER2, STXBP5, LIN9,
EPN2, DHX40, LARP4, CHORDC1, WBP1L, TAF5L, USP9X, AGRN, RBM25, PLAA, FBXO11, HERC4, UGGT1, WDR5, SSX2IP, NXPE3, CRK, CAMSAP1, NUAK2, YTHDF3, CLPX, MGA, RCOR3, SIK2, PRPSAP1,
TNFAIP2, KIRREL1, U2SURP, GRWD1, CCNE2, RBM17, NR2F2, XPO5, RANBP3, EEIG1, PPP2R1B, DLG5, MAML2, DNAJC11, HMOX1, LNX2, ZC3H18, SNX13, MOCOS, OBI1, ZC3H4, CARM1, MXD4, SKA1, MYH9,
TNS3, COASY, ZYG11B, TRIM37, ARID4B, FASN, UPF2, ANKRD28, PCSK7, SLK, AFF4, TBK1, ARHGEF26, LRP6, TNS2, SH3PXD2A, E2F8, DYNC2H1, STK35, SP3, UTP23, SLC38A1, UBTD2, NOL9, GPBP1L1,
CLIP1, SFSWAP, SORCS3, UXT, LARP4B, RBM15, SACK1G, PFKFB3, FOXP1, PPP2R2A, FAT1, TIMP3, LTN1, TP53BP1, MSANTD4, RICTOR, IPO5, WNK1, E2F3, YEATS2, ASCC3, RFX7, URB2, IGF2BP1, MSH6,
PGK1, TRIM32, PHAF1, BRCC3, MTMR3, CLTC, ESCO1, IGHMBP2, RNF169, USP32, ZMAT3, DNM1, MYBBP1A, MYO9B, TMEM131L, PLS3, TEX2, ECPAS, MFHAS1, SLF1, CKAP5, JRK, ZFX, CYB5B, ING3,
MKLN1, SBNO1, NFXL1, CHRDL1, MCM10, STRADA, AGO2, IST1, TRAFD1, CYLD, RBL1, PPP1R26, WDR3, DLGAP4, SLC25A2, SLC6A4, ALDH1A3, MAP3K3, AP2B1, NAT10, CD2AP, BCAR3, UBAP1, ANKRD33B, SPATS2L,
GOLPH3, CDC40, TENT4A, ITGA5, TOR1AIP1, PKD1, USP25, ERGIC2, CYREN, ARHGAP23, NUP98, ZNF609, TAOK3, ZC3H14, KPNA3, PPT2, NPR2, ZNF322, PPP2R5D, BAZ1B, SART3, MLLT11, RNF19A, SLC38A2, TNRC18,
METTL16, MICAL2, ZNF561, SETD1A, ZNF217, CHAF1A, P3H2, SEC24A, MOXD1, SLC25A29, PHF12, TRAIP, DDX10, ESM1, IFNAR1, RAB11FIP5, NAA50, PLPP3, IRS1, FBXO30, PDGFA, RAPGEF6, NT5E, LPIN2, TTF2,
GAPVD1, CHD9, SERPINH1, OTUD7B, STRN, SMC6, NCKAP1, FOXN2, PPWD1, ATP6V0A2, CSNK1G3, FAM13B, DKK1, MRTFA, EGFR, AAK1, CNOT6, NKIRAS1, ITPRIP, RCC1, MCM4, SPRED2, AGL, CDCP1, CDCA4,
RANBP9, TANK, CCDC93, LUZP1, MTREX, NCKAP5L, TMEM131, NCAPD3, CYBC1, PRPF40A, REPS1, EIF4A2, TBCE, DENND2A, KIF2A, UBR3, PUM2, RUNX1, INTS3, PLOD2, PITPNB, SH3BP4, ARHGEF40, EZR, SLC35F2,
RBM26, BRD7, RNF216, TM9SF3, PTPRF, DDHD1, SAMD9, RAB3GAP1, ARFGEF1, TOP3A, GGT5, RALGAPB, PSIP1, EXOG, ZNRF3, KLHL26, XPO1, NDST1, PPRC1, TNPO3, STRIP2, EAF1, DIP2B, CNOT2, ZBTB7B,
ECE1, GATAD2B, PIK3C2A, TBC1D14, CDC25A, INCENP, PPM1F, VAMP7, RFC3, UBE2O, MAML1, ZNF786, PSME3, NUP155, PRAG1, PCM1, B4GALT5, HDGFL3, RNF4, RBBP8, UHRF1, LPCAT1, ATF7IP, SNRK, SMG7,
PI4K2A, CENPE, CAMK2G, MTPAP, NEIL3, CDC42SE2, EP400, RASSF8, RAPGEF2, NUP133, RPS6KB1, STK24, ATAD2, PEAR1, NCBP3, CENPC, DYRK1A, USP7, ARHGAP18, CWC22, PRPF4, CEP57, RRP1B, AP3M1, ZNF644,
POGK, IGSF10, CAPRIN1, SUGP2, BRCA2, DCUN1D3, IPO7, PDE4D, UGT8, AIDA, FBXL4, MAT2A, GIGYF2, ACD, STAG2, EZH2, DICER1, VPS37A, SP4, IL24, IL4R, C6orf89, CDH5, KIAA1549, CIAO2A,
SLF2, LHFPL2, C1orf74, UBR7, ZC3H12C, EXOC5, CHAF1B, NDC1, ALKBH5, PKP4, QSOX2, ISG20L2, POLD3, NDE1, EPHA2, NDC80, SH3RF1, ZNF318, TBC1D10B, BMPR1A, JAK2, ANAPC1, ADAMTS6, CDCA7L, RSF1,
PDE4DIP, FBXO42, RAB14, CPNE3, NFYA, NGFR, SLC25A22, TRIM26, LRRC45, FAM111B, USP12, SPATA13, DDX42, YTHDF2, ITPRIPL2, CUL1, MBNL1, WAPL, MED14, MAPRE1, SYNJ1, DAG1, ECT2, NPEPPS, NOTCH1,
BAG2, AMOTL2, FZD2, RSBN1L, TRIP12, RAPH1, VKORC1L1, DGKD, BCL9L, CDYL, ZBTB24, PDS5B, HAPSTR1, TMEM109, ELL, ANPEP, KDM2B, FANCB, ACTR1A, POLR3A, WDR33, SGSH, ELOF1, BICD2, TLK2,
N4BP1, EIF4ENIF1, ARMC8, GALNT2, ZMYND8, HMGXB3, TAB2, BLTP3B, VCL, ABI2, ZFYVE16, CASP2, MB21D2, ZNF106, ACTN4, ICE1, TOB2, NUP85, SF3B1, NR2F1, USP13, SPDL1, EXT2, PAXIP1, PRKAR1B,
TUBGCP5, VPS4B, ILRUN, MED12, AFAP1, ZNF282, SLC16A1, ARID2, RBM28, EIF2AK2, MIGA2, IWS1, AXIN1, PDCD10, SEPHS1, EPC1, FRMD8, MBOAT2, AMOTL1, ZFP91, DTL, TMPRSS15, UFL1, TET3, MLLT10,
SLC19A1, SYNJ2, ATAD1, FOXO3, B3GNT5, CLSTN1, NDUFS1, DNAJC16, SCAF4, MARK2, ZFP62, SYNRG, KIF11, LNPEP, FOXK2, XPOT, BCOR, WDCP, TBL1XR1, DGCR2, PPM1D, MEAK7, ARHGAP11A, DCAF5, TNRC6A,
RNF111, STAM, PRKAA1, HJURP, SH2B3, PCNX3, PRRX1, HAUS6, MAP3K14, OSMR, XPO7, BPTF, SMARCAD1, CCNJL, UBR5, SEMA7A, SLC20A1, TP53BP2, KANSL1, ZMIZ1, ADCY6, ARHGEF11, AUNIP, CARD10, PUM1,
CDC5L, BEND3, KANK1, GLOD4, SMIM13, SMC3, KBTBD6, UPF1, G3BP1, RGS4, ZFHX4, DLG1, GIT2, SMAD4, MACIR, LETM1, GEN1, PPP4R3B, PPM1B, MTCL2, MAP1B, CCT7, SPOP, LDLR, GRPR,
FOXJ3, PALS1, ADAR, GID4, E2F7, ROCK1, TBC1D2B, ZNF778, QSER1, FOSL2, TLE3, ELOVL5, GCLM, POLE, ITGAV, ROCK2, KPNA6, AOX1, MCM6, PIK3R3, USP37, FGF5, DEK, LRCH3, CENPB,
SF3B3, NCAPG2, RESF1, GABRQ, NFATC3, HSPH1, EXTL3, USP38, PDP2, MAST3, ATP5MF-PTCD1, KCTD3, ZNF496, USP36, PITHD1, SMC5, NRP2, SERPINB2, SNX33, ENO1, SLIT2, GPBP1, ILF3, CDC73, WDR59,
MIER1, CAPN7, CDC27, CDC25B, ABHD17B, MAPKBP1, PPFIA1, SETD2, ZNF346, LMTK2, ZNF48, GLG1, HIRA, MTDH, PTAR1, GOLIM4, PURB, REV1, TDG, SMYD4, PTPN1, PRRC1, PHIP, MACROH2A1, PIEZO1,
DHX36, LMNB2, MIS18BP1, LEMD3, BLM, EEA1, ARIH1, MARK3, SOS2, PANK3, ZNF710, PXDN, LAMB1, VPS37B, PRRC2A, CCP110, GTF2A1, PGAP1, FZD5, TAF4, NUP205, WDR20, USP48, DCTN4, INSYN2B,
CHD8, PIK3C3, KLHL23, AEBP1, AEBP2, SKI, ITCH, KIF1B, BIRC2, BCL2L13, ABCC2, SLC71A2, SPRING1, ANKRD13A, RFWD3, PRC1, LUC7L2, RAP2B, SERPINE1, DIAPH1, ZDHHC20, TNNC1, FEM1C, RBM15B, TOR4A,
XRCC2, MSL2, NUP153, GIT1, NUP214, MIDEAS, INTS13, STARD7, PPTC7, REV3L, NEDD4, ERO1A, PLEKHA2, ZBED4, EPG5, ZNF639, FADD, MADD, JAG1, SSR3, MIB1, PPP4R3A, FNBP1L, IPO9, DNAJA2,
BEND4, TRIM44, ATP2A2, NUMA1, E2F6, MRTFB, PAFAH1B1, MARCHF6, ZMYM2, PRKAG2, CDK5RAP1, IP6K1, CCDC47, MARS2, EP300, USP40, TMTC3, RNASE12, DLC1, ZNF292, CIP2A, ZNF672, TGFBR2, LIFR, SLC7A1,
B3GALT6, SOCS5, MTCL1, MBD4, PPP1R12A, PPP3R1, ERBIN, NSD2, WDR82, CDC6, NSD3, PTPN11, SETX, COL1A1, DNA2, ABL1, JADE2, SHOC2, UBXN2B, ZBTB4, UBA6, R3HDM1, RCOR1, FANCM, ETV5,
FAF2, LMNB1, PDPK1, NUP50, MIMS1, MCMBP, CCAR1, MDM2, ADSS2, TRIM58, TRIP11, USP53, ZNF770, CSNK2A2, STIL, FOXJ2, HMGXB4, PROC, IFIT5, EXOC7, NIPA1, PPP4R1, TMX3, CHD1, AKAP5,
BAG4, SOAT1, ACAP2, ADAM10, EIF5, TMEM41A, TMED8, NFATC4, BRWD1, RAD54B, CCDC6, MATR3, E2F4, MCL1, AHDC1, SENP1, FAM50A, BRD9, PRDM4, TRIM33, ZNF516, MEF2D, C1GALT1, CCNT2, GOLT1B,
GDNF, ASXL1, SAP130, HEATR1, SCAF11, KIF20B, SPTLC2, KANSL2, EFHD2, LYPLA1, NOL11, LMBRD2, AHCTF1, GTF2I, TAOK1, NIPBL, NIN, KIF21A, LRPPRC, TSPAN14, KLHL21, XRN2, HIPK3, FAM222B, WASL,
GOSR1, ZNF281, RAB29, DNAJB1, POFUT1, INSIG1, CREBBP, BDP1, REXO4, ARSJ, PIK3R1, MACO1, KLHL8, MTAP, PIP5K1A, LASP1, PYDC1, KLHDC10, MLXIP, MYO19, AP1G1, TENT4B, TYW3, AJUBA, NPRL3,
USP42, FAM120A, UNC13D, NMD3, CDC7, TOP2A, EPC2, EDRF1, PRR12, BICRA, PPP1R10, IFFO2, GTPBP2, PDS5A, TXNRD1, LRRC8A, BCL2L1, ANKRD50, CEP170, ACAD9, RSPRY1, BRF1, CCNF, MIER2, CXCL8,
CAND1, CLMP, PSMD5, SRC, HIVEP1, CEP152, MAPK7, SBNO2, SPC24, GALNT15, NPLOC4, BRD4, KIF18B, TTLL4, TAF1D, PHF23, CC2D1B, SMURF1, RTF1, SOX13, CEP85, MTMR10, PRPF6, DNMBP, SPIRE1,
CNOT9, CD9, RHBDD1, ZKSCAN8, SLTM, PRMT2IP, UTP20, MED13L, CEP192, FLNC, FLNA, TACC1, MAPK6, HNRNPAB, TOE1, XRCC5, CNOT1, DPY19L1, PPP6R3, CEP350, PDE7A, COL12A1, LAMA4, GOLGA4, SENP5,
MTMR12, RPRD1B, ATG2A, KRT80, ZNF185, ZSCAN25, ADAM17, ATXN7L3B, CSNK1D, EVI5, DDX50, ARID1A, USP24, FIGNL1, BDNF, VGLL4, HYCC1, BRD1, ASXL2, FKBP4, POM121C, TSC22D2, HCFC1, UHRF2, INO80,
WDR36, VPS35, NAA25, MBD1, CAB39, ZFC3H1, AIMP2, AFDN, CSPG4, MLLT1, WWP1, STRN3, PALB2, TRAM2, TMEM161B, DDI2, ATG2B, RAB8A, NAA40, ZBED5, KCTD1, KLHL42, NBPF1, XPO4, BCL7B,
TAC4, MRPS27, SEC24B, CCDC80, EFCAB14, KSR1, OTULIN, LYPLA2, ZMPSTE24, IL33R, TRAF7, WDR43, TRRAP, RNF19B, FIGN, CTDSPL2, TMEM184B, PAFAH1B2, INTS7, CNOT6L, KANK2, KAT7, KANSL3, PLOD3, TARDBP,
ABL2, NONO, HOOK3, DUSP4, PER2, NGDN, LEO1, PLXND1, POM121, SASH1, RIPK1, SLC5A3, ARK2N, PHC3, ERCC6L, COPA, SWAP70, RIN2, ZDHHC5, SKIL, LRIF1, FRMD6, MECP2, EML4, PLXNA1,
ADCK2, FAT4, CNST, WDFY1, ELL2, TMEM201, N4BP2L2, LAMA5, CACUL1, HDAC7, DYRK3, PDZD8, IREB2, DCDC2, CEP76, NQO1, FNIP1, KAT14, ZNF248, BLOC1S3, KAT6A, SUZ12, NFX1, TUT4, SRCAP,
PARP1, ARHGAP12, OCRL, TAF5, DCLRE1B, ANKLE2, QRICH1, RUNX1T1, RRM2, ZNF146, NUP160, ZNF280C, SLC7A11, VANGL1, UBTF, EREG, ESYT2, BRPF3, EDEM3, DCBLD2, MYCT1, CSTF1, ZNF451, OGDH, KIF18A,
EXO1, MICALL1, SAFB, NACC2, IPPK, PRP4K, ANLN, SESN3, TASOR, DHX9, ANKRD17, CTTNBP2NL, SRPRA, DAB2IP, KPNA1, SETD5, TLE4, FAR1, WAC, PKN2, AP2S1, SMURF2, DCAF12, PPP1R3D, WDR35,
GLI3, PTX3, ZNF148, SMARCA5, NFKB1, RANBP6, AP3D1, DVL1, NAA15, USP47, ICE2, SMAD5, RAB35, ARHGAP35, FBXW11, THRAP3, TLK1, GNA13, CTDP1, GXYLT1, SLC12A2, SHLD2, SLC39A14, RAD23B, UBN1,
SEL1L, TRMT1L, NUP188, EYA3, IDS, C18orf54, ARHGAP21, PRRC2C, XPO6, ADD1, WDR89, FOXK1, RBM12B, BARD1, TXNIP, ARL5B, SLC25A36, PTPN9, PHLPP2, UGCG, NUCB1, ZMYM1, UTP15, SPRED1, SHQ1,
AZIN1, CTDSP1, MOB1B, NUFIP2, CCDC71, PPP4R2, F2RL1, GNPTAB, ARFGEF2, EMSY, ZNF592, DCAF1, FRS2, SHPK, ZC3H13, TTK, ZNF780A, ADGRL2, SYNPO, SEC23IP, ZBTB35, BAK1, PWWP2A, CTCF, MYSM1,
SEC16A, TICRR, TJP1, CHSY1, CPLANE1

Gene set: GSE206226 0 V 1 CISPLATIN HUMAN
Study: GSE206226
